# EIF4G1

Organism: Homo sapiens
Source: Harmonizome dataset LINCS L1000 CMAP CRISPR Knockout Consensus Signatures
Set type: gene perturbation
Association: gene-gene associations by differential expression of gene A following perturbation of gene B
Measurement: gene expression by L1000 assay

eukaryotic translation initiation factor 4 gamma, 1. The protein encoded by this gene is a component of the multi-subunit protein complex EIF4F. This complex facilitates the recruitment of mRNA to the ribosome, which is a rate-limiting step during the initiation phase of protein synthesis. The recognition of the mRNA cap and the ATP-dependent unwinding of 5'-terminal secondary structure is catalyzed by factors in this complex. The subunit encoded by this gene is a large scaffolding protein that contains binding sites for other members of the EIF4F complex. A domain at its N-terminus can also interact with the poly(A)-binding protein, which may mediate the circularization of mRNA during translation. Alternative splicing results in multiple transcript variants, some of which are derived from alternative promoter usage. [provided by RefSeq, Aug 2010] (NCBI Entrez Gene Database, 1981)

Increased expression (249):
KANK1, PLCB3, ACADVL, PDGFRA, NOTCH2NLA, GAPDH, GOLGA8A, PNN, SCD5, DMD, ALDH1A1, UBR4, NAV2, RHOBTB3, RRBP1, ZBTB20, SYNM, DES, CCNF, EML3, CES1, OGT, PRKDC, AKR1C2, PTP4A3,
DYNLL1, SKIC2, COL16A1, AREG, TARDBP, COL9A2, GNAS, AKR1C1, PNISR, ABCC4, PFKL, FBXW12, PLTP, TCERG1, ABCB6, PTPRD, CCND2, RUFY3, LUC7L3, ELN, ZFC3H1, MTREX, MYH11, ATP1A2, CCNL2,
CSAD, LGR5, FAM13A, PLXNB1, OPHN1, MAGEA3, PTCH1, MSANTD2, PILRB, THBS4, FLRT3, ID4, DYNC1H1, TRIO, LYN, SORBS1, HEATR1, TJP2, ADGRG6, SMARCC2, BCHE, FRY, LTBP2, S100A11, PRPF8,
LAMC1, SMTN, LAMA5, SLIT2, NEAT1, SNX1, PPL, FOXF1, GBP1, SMAD7, MAN2C1, GAREM1, ZNF160, STON1, EHD3, HNRNPA2B1, UPF3A, NEFH, NBEA, ATXN7, SLC6A1, CPSF1, HNRNPM, RGS16, NOVA1,
FBN2, SNRNP200, SYNGR3, TNS1, AMOTL2, C7, P4HTM, ACO1, ITM2A, NCOR2, TLE2, ME3, PTN, PRR11, PTBP1, LGR4, DNMT1, SVIL, MACF1, FASN, BEX1, PGD, HUWE1, HIP1R, FOCAD,
KRT7, VCL, NR2F1, LONP2, ZDHHC11, SPG11, FHL1, CYP1A2, GCN1, CHAC1, HDAC6, EXOSC10, TNK2, TRRAP, MET, NCAPD3, FYN, ADGRF5, RPL10, NPIPB3, MATN2, INTS1, ST18, HDHD5, CCDC86,
BTBD3, GPSM2, COL4A3, ESPL1, SLTM, MAP7, RGS5, FXYD6, SCRIB, SMARCA4, HYOU1, ARID1A, PFKM, WDR19, SPARCL1, S100A4, DDX46, WWC3, CIT, AGL, KANK2, DOCK9, MPDZ, FMO2, NCALD,
PSCA, NID2, PLA2G2A, VPS28, SPON2, LRP1, LAMB2, IRS1, NKTR, RIN2, AQR, TENM1, SLC25A13, CUX1, KLK2, TOP2B, GATM, PTGIS, DMXL2, FLNA, GSTA4, ADGRL2, HNRNPH1, VPS51, ATP8B1,
PAN2, REV3L, RBM6, KLK3, EPS8L2, PRDX2, CCL4, SPRY2, DPAGT1, ATP5F1D, TRIM28, CDK11A, VPS16, SLC22A1, SGSM2, DDX17, LECT2, ACTC1, SEPTIN10, VARS1, CACNA2D2, HERC2, PKD1, TSC2, UBA1,
MAPK9, SUGP2, BAZ2A, SLC75A1, PDZRN3, MYOF, CYP3A5, ACAD8, SLC27A3, PIK3C2B, SLCO1B3, PRRC2A, ARGLU1, MAGEA12, PCMTD2, PFAS, CLUH, FILIP1L, DDX21, SPRY4, LIMCH1, ZNF692, SCRG1, LGALS1

Decreased expression (249):
LTF, SLC1A1, EVI2A, CXCL14, MICAL2, CYP1B1, MSMO1, ZDHHC6, NRN1, CLDN8, CA12, NUPR1, DAXX, CRK, CXCL13, MXI1, EHF, CALB1, MT1X, TNFSF10, FXYD3, MDK, LY96, MT1G, CD59,
HOXB7, CRABP1, MMP9, RARRES1, CXCL8, AK4, CXCL5, KRT19, C1orf115, ASS1, GRB7, BIRC3, GPRC5A, DNAJB9, GADD45A, TPM4, SPINT2, MT1HL1, COCH, CCL20, H2AC6, MT2A, MAP1LC3B, HSD11B2, PADI2,
DNAJC12, SLC39A8, S100A14, MT1H, NRBF2, RCAN1, GPNMB, MRS2, FAM171A1, POLR2I, CD52, MT1F, CYBRD1, CEBPG, CLIC5, CRABP2, RNASET2, SLC17A5, SLC44A4, TFRC, NEU1, SULT1A1, CITED2, FAR2, OSTM1,
CTTN, INHBA, THY1, CXCL12, MS4A12, LCN2, ARHGEF3, FOLR1, MREG, CD3D, ESR1, VCAM1, TMEM45A, FKBP14, NVL, CD27, CTSH, LINC00623, TANK, ARL8B, PDCD10, SLC2A10, LPAR1, LRIF1, LGALS2,
CDKN1A, BFAR, SLC26A3, DNAJB1, ABHD10, SEL1L3, CSTA, LAMP3, SSR3, CEMIP, H2BC5, DEPP1, TSC22D1, BIK, GPR137B, ISG20, ATG5, AOC1, DKK1, ACOT7, SYBU, MLF1, C1orf54, H1-2, NAT1,
RETREG1, MICB, RGS13, MMD, NIP7, GCA, S100A9, H2BC9, ATP6V0B, SLC31A1, PAPSS2, LRRC15, CDR2, PHGDH, DNMT3A, SELL, ADD3, AKAP12, GTF2E1, DDIT4, PODXL, CRELD2, TIMM22, SLC35A3, SH3BGR,
FABP7, PARL, SOSTDC1, IL1B, PLAUR, TMEM158, HSPH1, LCP1, TRIM38, WT1, BCL2A1, EAPP, LOX, GALNT12, ADM, THBS2, CEACAM7, SPTSSA, VWA5A, B4GALT4, GLRX, SERPINA3, RGS10, GRB2, BET1,
PECR, CA4, PRSS8, CEBPB, SYNGR2, EIF4EBP1, EIF4G1, ZNF91, ETHE1, CHMP1B, MTHFD2, MUC5B, TM4SF1, AQP8, GUCA2A, PRPF4, MED6, IDI1, SLC31A2, IFI27, SINHCAF, NEDD9, DCTPP1, BCL3, SDHAF1,
FST, SCGB2A2, TBPL1, FKBP1B, ANO10, IL7R, SLC6A8, TMC5, VOPP1, EAF2, KLHL7, TPD52, CCDC28A, CCN2, ICAM2, SMCO4, BIRC5, PDP1, ZG16, MFAP5, CYP27B1, LITAF, WIPI1, HERPUD1, PEX2,
PEA15, GMFB, SGCE, ACTA2, CCDC6, MS4A1, LSM1, PTP4A1, GCNT3, CGRRF1, MALL, PAK1, GNPTAB, POPDC3, ARPC1B, SPOCK2, NDUFB5, ZNF195, MALT1, ZNF274, PRKACB, RPA2, RELB, CD1C

Link: https://ncbi.nlm.nih.gov/gene/1981
